Set: BRD-K40876208
Species: Homo sapiens
Database: Harmonizome dataset LINCS L1000 CMAP Chemical Perturbation Consensus Signatures
Set type: small molecule perturbation
Association: gene-small molecule associations by differential expression of gene following small molecule perturbation
Measurement: gene expression by L1000 assay

Increased expression (296):
LRPAP1, NENF, PYCR1, SOD2, DYNC1I1, RUVBL1, LGMN, MMP8, SEPTIN4, MMP9, LGALS8, CAMP, GIMAP5, RPS15, DRAP1, PPFIA4, DAPK2, PGLYRP1, CRTAM, GADD45A, COL11A2, GALE, RPS13, CNMD, CD8B,
GPRC5D, LGI2, PTH1R, SCRG1, BPI, DMRT1, TAC3, TSPAN15, MSRA, BMP6, ACSM5, H2BC5, AURKC, PENK, CA11, ATP8B2, DMPK, ETNK2, STIM1, RAB6B, BLCAP, CSNK2A2, SLC1A6, IGHMBP2, RPS23,
AGT, CEACAM8, ACAN, RPL27, IRF2BP1, ITM2A, THRA, CD68, PLCD1, RPS27, SSBP3, ALDH3A2, WAS, PSEN2, GAST, MAP1B, PDK1, EYA1, CNGA1, ATP1B1, STK11, BMP8B, CHRD, EEIG1, PTK2B,
ECE2, OTUB1, DERL1, CD5L, RPS14, PTN, CDH22, RPS4X, STUM, CRYAB, RPS25, ADCY3, GREM2, SH3GL2, MLXIPL, CLCN1, SLC7A2, HOXC10, GLB1L, MINDY1, MAN1A1, POLR2B, SLC11A2, KIF21B, INPP4A,
PRL, RPL6, RPL23A, ARID5A, OPCML, TAGLN3, RPS18, RPRM, BEGAIN, IL17B, RING1, UBE2C, CNTN2, TPCN1, CACFD1, THNSL2, PDE1C, SPEG, EPHX2, HTATSF1, KIF25, LCN2, PRRX2, NNAT, ZNF669,
RAB3IL1, DNAJB5, CRHR1, GSR, NFKBIA, POLR3D, OTOR, CHRDL1, VPS26A, CRYAA, CELP, TRIM17, AGAP1, EFHD1, PCDH12, GCK, DAZL, GRIK5, DGKD, ADAMTS2, HAMP, RALYL, KCNMB1, RPL31, ACKR1,
NTSR1, RPLP1, CBLN1, PPIA, ACTC1, HPCAL4, NFIX, TMPRSS15, STMN4, LY6G6D, S100A3, IVNS1ABP, UBE4A, GFAP, KIF2C, CSF2, LIMS2, PINK1, ZFPL1, NES, BMX, CTSG, RRAGD, INE1, SLC8A2,
HIVEP3, HOXA1, SUN2, NR1I3, RGL1, SLC13A3, SYNE1, COL2A1, ART4, CHI3L1, LTF, PTMA, ST18, RPL32, KCNG1, RPL41, MATK, GNL1, NUDCD3, MYO7A, SERPINB10, CFL1, TENM1, GRK6, SLC16A2,
GRB7, MYL4, APOE, RPS19, PDE1B, DLX5, KHK, CRISP2, CMKLR1, DIRAS3, PPP2CB, ARSD, NGF, NGFR, CAMK2B, KIAA0513, NR0B2, FDFT1, G0S2, CSF1, TAOK2, DUSP13B, SSBP2, RGS13, TNFSF15,
RPL37A, PPIEL, CD8A, YES1, CTSB, CERK, CEND1, ADD2, MAN1C1, KCNMA1, ACTN2, FYN, RPL19, NHLH1, PFKFB4, ITGA10, VPS51, MOCS1, SCARB2, ALAS2, ZFR2, PRG3, GPD2, DEFA4, STK32B,
TNFSF18, CDIP1, GOT2, PROP1, ZNF385D, SF3B2, SLC17A5, PHYHIP, DIXDC1, FPGS, INPP5J, CHMP7, STARD8, RPL7A, TRO, SYT2, MLEC, KLRC3, SLC10A1, ODC1, PYGL, HSD17B10, DCSTAMP, SLC22A17, FAM131B,
EXT2, TNFAIP1, NOCT, UGGT1, CHI3L2, F3, TNMD, AAAS, DNAJA4, MYBPC3, CLCNKB, AIP, IPCEF1, CORO2B, ZNF215, USF2, EPN1, PCDHB13, MS4A3, OXCT2, RHCE

Decreased expression (209):
VDAC1, CD320, EPHB4, ATF5, SNRPF, CNDP2, MGST2, ZNF217, RUFY1, MLANA, ADAM8, CD86, ZBTB24, ACKR4, DEPDC1B, CDC45, LRIG1, GNAQ, CANT1, CRLF2, SCAF4, ZNF185, SP110, FCF1, SFMBT1,
PGLS, PON2, PTK6, HELLS, IL2RA, TUBB6, RPL22, MCM5, H4C1, THUMPD2, ZCCHC2, ANKRD26, LPP, KCNK13, DCTD, FCGR2A, NETO2, CYP19A1, DCLK2, PTCD2, ELOVL2, RANBP17, BRD7, ENTREP2, HLA-DPA1,
CD55, RAI14, PTK2, IL3, RNF111, PNOC, SKP2, SCAND1, TYRP1, BPTF, DDIT3, FCER1A, DYNC2LI1, MX2, GNA15, KIN, ENDOU, PHKB, MBOAT7, CORIN, BARD1, CEP15, CDC42EP4, HHLA2, PITPNA,
SYK, TTC23, PLEKHA5, ABCA12, AIMP2, CAMK1D, MYOF, HSD3B2, CELSR1, LUC7L2, GTF2E1, CCR7, DSG1, SLC6A14, CMTM6, GJB5, TNFSF13B, ELF2, PKD2, TDP1, ARMC9, EPS15L1, LMCD1, HTR3A, KIF24,
ATP5MC2, MTIF2, SFTPD, TRIM5, FBXL7, CEP57, RTP4, RRAS2, CAND1, BRCA2, CPLANE1, SPON1, HTR2B, KIF13A, MSH6, AKT3, HLA-DRA, LGALS3BP, TRPC6, NPHP1, MYO3A, SPINK5, RASSF9, BICD1, PLXNC1,
NPHP4, RPS27A, CCL1, SGCD, CCDC47, AKT1, RRAD, YTHDC2, LGALS13, AP3B2, CASK, GCFC2, PRKCI, ALOX5, SLC45A2, NDE1, GGPS1, GPR15, CEP83, EPOR, PTH2R, ZNF362, NR2F6, ZFYVE26, KRT2,
ZC3HAV1, RUFY2, NUP107, POLR3K, SNX29P2, IQCH, AFG2B, DROSHA, TULP3, PER3, CEP72, SORD, MED13, OAS3, PLAT, SPIB, ABRAXAS2, SHLD2, TYR, STXBP6, CDKN2A, EPHX3, TBC1D9B, DNAJC2, SPG11,
MFAP5, LRRC17, SLC75A1, IVL, EFNA1, SFTPA2, CCDC91, KIF16B, TRIO, KCNK7, HSD17B11, NIT2, SEMA4A, SLC5A4, GPR157, FCHO1, MEIS1, FSTL1, CUX1, TXNDC9, KDM3B, MRPS11, SP100, EBNA1BP2, NAAA,
RNPS1, FILIP1L, SETD5, FRK, ALOX12, SMC4, MLH3, EXOC6B, USP25
